Organism: Homo sapiens
Source: Harmonizome dataset CM4AI KOLF21J CRISPRi Gene Perturbation Atlas
Set type: gene perturbation
Association: gene-gene perturbation associations by differential expression of gene A following perturbation of gene B
Measurement: gene expression by RNA-seq

Increased expression (244):
ARL5C CTRC TRIM7 ARHGEF33 ABCA9 ALLC CTSF SERF1A SMKR1 CFAP157 C4orf50 YY2 PRAM1 ADH6 CPED1 ARC CD48 NSG2 NPIPA6 ZNF831 CSMD3 TBR1 TRPV2 PTGFR VCX3A
LRG1 IZUMO3 PNPLA1 TRIM74 SLC30A2 HNF1A OPRL1 GPR20 NPIPA5 HIGD1C RNASE1 ALDH8A1 NR4A2 TMEM132C TAF9B CHRNB3 SPATA25 LGALS4 CRYGB IMPG1 SPINK13 OR7D2 NUDT18 C16orf86 F2
LCN10 ABRA DDX19B TLR4 TFEC SRL GJA1 TMPRSS11D CD274 LURAP1L BHLHA9 P2RY6 PCDHB14 TEX101 PTGDR2 GOLGA6L4 LGALS7B VIP PCDHB10 IL31RA TLR1 CLEC12A PDE1B SLC6A2 UGT1A5
PON1 TCHH MRPL53 SGPP2 NR0B1 PERM1 DSG3 FGL2 MS4A13 CARD18 SLC5A7 ZAN SDR9C7 OR8A1 CELF3 FAM186A TNFRSF6B PAX6 STAB1 KCNV1 ABCB1 ITGB7 ANKRD55 DUSP9 GFRAL
ODAPH CFAP276 PTPN20 HLA-DQA1 FAM177B SH2D4B MAB21L3 CBLIF EVPLL VWA3A AJM1 TTC16 LY9 OTOP2 OTP CASQ1 PLA2G5 CPNE8-AS1 TEX29 EPCIP TMEM276-ZFTRAF1 RIIAD1 DDI1 KLHDC1 ATP10B
OCA2 SLC38A3 CD28 EZHIP MYADML2 IGIP CLUL1 C10orf71 NRGN KCNK18 GREM1 TGM4 ST18 TMPRSS12 HBG2 AVPR1B CACNA2D4 HHIPL2 SIAE CARD9 GPD1 CACNG3 SPI1 LPO POPDC2
IL17C TRPC7 PIK3C2G POU3F2 TDRD10 PLA2G4E GNG8 YIPF7 GPR50 NTSR2 PHF24 GRAMD2A RAB40A OXGR1 TNR NOX3 DNAJC22 EIF2S3B PIP5KL1 FAIM TNFRSF13C SLC39A11 GLB1L2 ZNF75D ABHD18
PTPN18 WDR81 ZNG1A DIS3 SORL1 COL24A1 CYP27B1 AMZ1 CHST2 RBMXL1 TUBE1 GATAD1 CLK2 SLC44A3 CYP46A1 TAFAZZIN USF3 IL11RA NPFF STX12 HEATR5B RCC1 FAM217A TSTD1 PRDM2
DSC2 THOC5 TMEM123 TNS1 GALNT6 C11orf71 TP53I3 SPHK2 ARSD ZNF841 PCDHGB6 RENBP FNDC8 PPIE CRCP PPP3R1 NEFH TMEM165 CDC42EP5 APOBEC2 TLR2 C7orf25 ZNF404 WNT5A NME8
THAP8 KMT2B COPA SNX24 ZSWIM9 TMBIM4 POFUT4 PDS5A FGD4 DPYS PTPRG NUP133 VEZT FBXO11 CETN2 MINAR1 CHST11 PDZD11 LEMD2

Decreased expression (135):
- MARCHF9 (membrane associated ring-CH-type finger 9)
- SBK2 (SH3 domain binding kinase family member 2)
- WLS (Wnt ligand secretion mediator)
- CC2D2B (coiled-coil and C2 domain containing 2B)
- ZIC1 (Zic family zinc finger 1)
- SUSD4 (sushi domain containing 4)
- HIVEP3 (HIVEP zinc finger 3)
- THEM6 (thioesterase superfamily member 6)
- SLC10A4 (solute carrier family 10 member 4)
- MAP10 (microtubule associated protein 10)
- ERICH6B (glutamate rich 6B)
- ADRB2 (adrenoceptor beta 2)
- TCL1A (TCL1 family AKT coactivator A)
- SOST (sclerostin)
- NTSR1 (neurotensin receptor 1)
- RASGRF1 (Ras protein specific guanine nucleotide releasing factor 1)
- TGFB3 (transforming growth factor beta 3)
- MSANTD1 (Myb/SANT DNA binding domain containing 1)
- PAQR6 (progestin and adipoQ receptor family member 6)
- ZNF804A (zinc finger protein 804A)
- OR6A2 (olfactory receptor family 6 subfamily A member 2)
- MEIOB (meiosis specific with OB-fold)
- HEPHL1 (hephaestin like 1)
- RPH3A (rabphilin 3A)
- IL2RB (interleukin 2 receptor subunit beta)
- MCPH1 (microcephalin 1)
- CNDP1 (carnosine dipeptidase 1)
- PLOD3 (procollagen-lysine,2-oxoglutarate 5-dioxygenase 3)
- ARHGAP15 (Rho GTPase activating protein 15)
- CLDN22 (claudin 22)
- UBE2L5 (ubiquitin conjugating enzyme E2 L5)
- TBX3 (T-box transcription factor 3)
- PCP4L1 (Purkinje cell protein 4 like 1)
- PTPRB (protein tyrosine phosphatase receptor type B)
- STRIT1 (small transmembrane regulator of ion transport 1)
- KCND3 (potassium voltage-gated channel subfamily D member 3)
- SIK1 (salt inducible kinase 1)
- SLC6A18 (solute carrier family 6 member 18)
- PCDHGA7 (protocadherin gamma subfamily A, 7)
- CEND1 (cell cycle exit and neuronal differentiation 1)
- TMEM139 (transmembrane protein 139)
- PNLIPRP2 (pancreatic lipase related protein 2 (gene/pseudogene))
- HPD (4-hydroxyphenylpyruvate dioxygenase)
- PRKG2 (protein kinase cGMP-dependent 2)
- FAM156A (family with sequence similarity 156 member A)
- WNT3 (Wnt family member 3)
- ZEB1 (zinc finger E-box binding homeobox 1)
- LGR5 (leucine rich repeat containing G protein-coupled receptor 5)
- SPDYE12 (speedy/RINGO cell cycle regulator family member E12)
- BUD13 (BUD13 spliceosome associated protein)
- ACY1 (aminoacylase 1)
- DPYSL5 (dihydropyrimidinase like 5)
- RAB20 (RAB20, member RAS oncogene family)
- REXO1 (RNA exonuclease 1 homolog)
- TIGD1 (tigger transposable element derived 1)
- CDC16 (cell division cycle 16)
- DHDDS (dehydrodolichyl diphosphate synthase subunit)
- WDR5 (WD repeat domain 5)
- TRANK1 (tetratricopeptide repeat and ankyrin repeat containing 1)
- LRRC37A (leucine rich repeat containing 37A)
- DPP6 (dipeptidyl peptidase like 6)
- PARK7 (Parkinsonism associated deglycase)
- GSPT1 (G1 to S phase transition 1)
- ARHGEF9 (Cdc42 guanine nucleotide exchange factor 9)
- MRPL51 (mitochondrial ribosomal protein L51)
- NAT1 (N-acetyltransferase 1)
- EIF3CL (eukaryotic translation initiation factor 3 subunit C like)
- KLK10 (kallikrein related peptidase 10)
- CLPSL2 (colipase like 2)
- AMMECR1 (AMMECR nuclear protein 1)
- CNTNAP5 (contactin associated protein family member 5)
- EPHA4 (EPH receptor A4)
- SUMF2 (sulfatase modifying factor 2)
- IAH1 (isoamyl acetate hydrolyzing esterase 1 (putative))
- CCL2 (C-C motif chemokine ligand 2)
- LYRM1 (LYR motif containing 1)
- PCDHA6 (protocadherin alpha 6)
- JAKMIP1 (janus kinase and microtubule interacting protein 1)
- POPDC3 (popeye domain cAMP effector 3)
- TMEM17 (transmembrane protein 17)
- AEBP2 (AE binding protein 2)
- LAT2 (linker for activation of T cells family member 2)
- WDR62 (WD repeat domain 62)
- GEN1 (GEN1 structure-specific endonuclease)
- PPAT (phosphoribosyl pyrophosphate amidotransferase)
- SEC31A (SEC31 homolog A, COPII component)
- COX5A (cytochrome c oxidase subunit 5A)
- C6orf52 (chromosome 6 open reading frame 52)
- PNKD (PNKD metallo-beta-lactamase domain containing)
- KREMEN1 (kringle containing transmembrane protein 1)
- ZNF518A (zinc finger protein 518A)
- AP3D1 (adaptor related protein complex 3 subunit delta 1)
- CLTA (clathrin light chain A)
- NBPF11 (NBPF member 11)
- GTF2H1 (general transcription factor IIH subunit 1)
- RMP24 (ribonuclease MRP subunit p24)
- CUL5 (cullin 5)
- MAF (MAF bZIP transcription factor)
- CHKA (choline kinase alpha)
- GPR179 (G protein-coupled receptor 179)
- BEND5 (BEN domain containing 5)
- RGS5 (regulator of G protein signaling 5)
- ZHX1 (zinc fingers and homeoboxes 1)
- TMX2 (thioredoxin related transmembrane protein 2)
- SCG3 (secretogranin III)
- LIAT1 (ligand of ATE1)
- MGLL (monoglyceride lipase)
- SPIN2A (spindlin family member 2A)
- KIF17 (kinesin family member 17)
- LRATD2 (LRAT domain containing 2)
- DUSP6 (dual specificity phosphatase 6)
- SHANK1 (SH3 and multiple ankyrin repeat domains 1)
- DLAT (dihydrolipoamide S-acetyltransferase)
- RGS12 (regulator of G protein signaling 12)
- CKMT1A (creatine kinase, mitochondrial 1A)
- LRCH1 (leucine rich repeats and calponin homology domain containing 1)
- DNAJB6 (DnaJ heat shock protein family (Hsp40) member B6)
- KXD1 (KxDL motif containing 1)
- OMA1 (OMA1 zinc metallopeptidase)
- RPL37 (ribosomal protein L37)
- FBXO48 (F-box protein 48)
- TNFSF11 (TNF superfamily member 11)
- DCC (DCC netrin 1 receptor)
- FAM229B (family with sequence similarity 229 member B)
- REPS1 (RALBP1 associated Eps domain containing 1)
- SRC (SRC proto-oncogene, non-receptor tyrosine kinase)
- MMACHC (metabolism of cobalamin associated C)
- RAB13 (RAB13, member RAS oncogene family)
- ST6GALNAC3 (ST6 N-acetylgalactosaminide alpha-2,6-sialyltransferase 3)
- DAZAP2 (DAZ associated protein 2)
- UBP1 (upstream binding protein 1)
- UQCRC2 (ubiquinol-cytochrome c reductase core protein 2)
- CACNB3 (calcium voltage-gated channel auxiliary subunit beta 3)
- SSR3 (signal sequence receptor subunit 3)
- RAB3GAP1 (RAB3 GTPase activating protein catalytic subunit 1)

Set: SPN
sialophorin. The protein encoded by this gene is a major sialoglycoprotein found on the surface of thymocytes, T lymphocytes, monocytes, granulocytes, and some B lymphocytes. It may be part of a physiologic ligand-receptor complex involved in T-cell activation. During T-cell activation, this protein is actively removed from the T-cell-APC (antigen-presenting cell) contact site, suggesting a negative regulatory role in adaptive immune response. [provided by RefSeq, Sep 2011] (NCBI Entrez Gene Database, 6693)
